Organism: Rattus norvegicus
Source: Enrichr library DrugMatrix
Set type: genes differentially expressed in rat or human cells and tissues after a compound
Resource: https://ntp.niehs.nih.gov/drugmatrix/

Up-regulated or higher (307):
Abcb6, Abi3bp, Acaa1b, Acaa2, Acadl, Actl6a, Adnp, Auh, Akr1a1, Akr7a3, Alad, Amfr, Ankrd13c, Ankrd46, Anxa1, Arl2bp, Arl6ip5, Atg12, Atp5mc2, Atp6v0b, Atp6v0e2, Atraid, B3galnt1, Bckdhb, Bdh2,
Bkgd, Bles03, Bnip3l, Bola1, Brk1, Brox, C10h1orf35, C18h18orf32, C1galt1c1, C1h11orf58, Calml4, Cavin2, Cbr4, Ccdc126, Cct2, Cd302, Cdc50a, Cdk11bl1, Cdo1, Cenatac, Cfap20, Cggbp1, Chrac1, Churc1, Ciao2b,
Cinp, Cisd1, Clns1a, Clpx, Cltrn, Cmbl, Cmpk1, Commd9, Cope, Cops4, Cox14, Cox7b, Crb3, Cryz, Csgalnact2, Cstb, Ctsf, Ctsl, Cul3, Cyp2c6, Dao, Dcn, Dennd6a, Dlg1, Dnaja2,
Dnajc15, Dnajc24, Dnpep, Dpp7, Dus1l, Dusp11, Echs1, Eef1b2, Efs, Eif2s1, Eif2s2, Eif4e, Emb, Emc10, Ephx2, Erlin1, Exosc4, Fam174a, Fam98a, Fbxl5, Fbxo9, Fcf1, Fcgrt, Fibp, Fmc1,
G0s2, Gal, Gbe1, Gclc, Gdi2, Ggh, Glod5, Glrx3, Glul, Gnmt, Gnpnat1, Gpbp1, Gpx3, Gpx8, Grpel1, Gsta2, Gstt3, Gucy1b2, Hacl1, Hadh, Hdip1, HIAT1, Hsd17b10, Hspe1, Irak2,
Itm2c, Itpa, Jade1, Kcna2, Klk1b3, Lamtor2, Lmbrd1, LOC103690178, LOC302085, LOC690109, Lrrc42, Lsm14a, Ltap1, Mat2b, Mcrip2, Med21, Mgmt, Mgst1, Mif, Mmp14, Mmp9, Mrpl14, Mrpl28, Mrpl41, Mrpl53,
Mrpl9, Mrps23, Mrps33, Mrps7, Msrb1, Nae1, Nap1l4, Napa, Nat8f3, Naxd, Ndufa3, Ndufb8, Ndufv2, Nedd8, Nfe2l2, Nifk, Nit2, Nlgn2, Nme1, Nme2, Npc2, Nr1h4, Nsmce1, Ntmt1, Nudt14,
Nudt16l1, Oas1k, Oplah, Park7, Paxx, Pbld1, Pcca, Pdcd2, Pdcd6ip, Pef1, Pfdn1, Pfdn5, Pfkl, Pgcka1, Plcg1, Plin3, Plpbp, Pmpca, Pnpt1, Polr2g, Pop5, Popdc2, Ppa1, Ppie, Prodh2,
Psma5, Psma6, Psmb10, Psmb3, Psmb4, Psmb7, Psmc2, Psmd12, Psmd2, Psme1, Pyroxd2, Qprt, Rab11a, Ran, Rbis, Rbm18, Rbp1, Rbpms, Reck, RGD1564906, RGD1565157, Rgs3, Rhoc, Rnaset2, Rnls,
Rpl32, Rpl35a, Rpp14, Rps10, Rps15, Rps17, Rps20, Rps8, RT1-DMb, S100a16, Sar1b, Sat2, Scoc, Sdhb, Selenof, Selenoh, Serpina3c, Sertad1, Slc22a1, Slc35b3, Slc6a18, Slc7a7, Slc9a3, Slco1a8, Slco2b1,
Smagp, Snrnp27, Snx5, Sod1, Sod2, Ssc4d, St3gal6, Sub1, Taf11, Tagln2, Tbca, Tbce, Tcp1, Tfam, Timm10, Timm8a1, Tm9sf2, Tmed7, Tmem147, Tmem14c, Tmem223, Tmem252, Tmem256, Tmt1a, Tpd52l2,
Tprkb, Trappc2, Trappc2l, Trappc6a, Tst, Txn1, Txndc12, Txnl4b, Tyrobp, Uap1l1, Ube2b, Ube2z, Ubl3, Ugdh, Umod, Unc50, Uqcc2, Urm1, Urod, Use1, Uso1, Usp3, Usp33, Utp3, Vmp1,
Vps25, Washc3, Wdr11, Wtap, Yipf1, Yrdc, Zfand6

Down-regulated or lower (293):
Abca2, Abhd14b, Acadm, Acox1, Acss2, Acta2, Acy1, Adi1, Adora3, Agxt2, Ak3, Akr1b1, Anapc5, Anpep, Anxa5, Ap2m1, Apcs, Arid2, Arl8b, Atp1b1, Atp5f1a, Atp5f1d, Atp5mc1, Atp5mc3, Atp5mf,
Atp6ap2, Atrnl1, Bckdk, Bex3, Bpnt1, Bsg, C13h1orf115, Calb1, Camk2n1, Cbs, Ccdc47, Ccni, Cd63, Cd74, Cdc42, Cela1, Cfl1, Chchd3, Chd4, Chpt1, Clcnka, Cltc, Cnpy3, Coa5, Col18a1,
Col4a1, Comt, Copa, Copb2, Cops9, Cox5a, Cpd, Crat, Crtap, Cryab, Crym, Csrp1, Ctbp1, Ctdsp1, Cubn, Cxcl12, Cxxc5, Cyb5a, Cycs, Degs1, Depp1, Dhtkd1, Dio1, Dlat, Dusp3,
Dynll1, Eef2, Egf, Egln1, Enpep, Epcam, Eps8, Eps8l2, Esd, Ethe1, Etnk1, Ewsr1, Faap24, Fbln5, Fbp1, Fbxw11, Fh, Fmo1, Fth1, Furin, Fxyd2, G6pc1, Gabarap, Gars1, Gatm,
Gclm, Glb1, Glmp, Gsta3, Gstp1, Hadhb, Hand1, Hao2, Hcfc1r1, Hddc3, Hipk1, Hk1, Hmgn1, Hnrnpk, Hsbp1, Hsd11b2, Hspa5, Hspa8, Iah1, Ibsp, Igfbp5, Immt, Inmt, Ip6k1, Irf2bpl,
Isyna1, Kank1, Kiaa1191, Krt7, Lage3, Lamp1, Ldhb, LOC100910973, Lrp2, Ltbp4, Maf, Mag, Mbd3, Mgp, Micos10, Mpc1, Mpst, Mrfap1, Mrpl17, Msmo1, Mtarc2, Mxd4, Myh9, Ndrg1, Ndufa5,
Ndufb10, Ndufb7, Ndufs2, Ndufs7, Nedd4, Nherf1, Nid2, Nipsnap1, Nisch, Nit1, Npm1, Nptxr, Nr2f6, Nrep, Odc1, Ola1, Osgin1, Oxa1l, P4hb, Pabir1, Pcbp1, Pck1, Pdk2, Pdzk1ip1, Pecr,
Perp, Pgam1, Pgk1, Pgrmc1, Pgrmc2, Pklr, Plbd2, Plekha1, Plekhb2, Pnrc1, Pnrc2, Ppfibp1, Ppp1cc, Ppp2cb, Ppp2r1b, Prdx1, Prkar2a, Prph, Psat1, Psma1, Psma4, Psmd3, Psph, Ptpro, Pts,
Pttg1ip, Rab11b, Rab3ip, Raly, Rap1gap, Retsat, RGD1561181, Rheb, Rida, Rnasek, Rnf5, Rpl10a, Rpl12, Rpl23, Rpl29, Rpl39, Rpl6, Rps11, Rps6, Rraga, Rsrc2, RT1-Da, Rtl8a, Scp2, Sdcbp,
Selenop, Sephs1, Septin4, Serp1, Sert1, Sft2d2, Sgta, Sh3tc2, Skap2, Slc16a1, Slc22a12, Slc22a2, Slc25a3, Slc25a30, Slc27a2, Slc29a3, Slc37a4, Slc38a2, Slc3a1, Slc4a4, Slc6a8, Slc7a12, Smad5, Smpd1, Snrpb,
Snw1, Snx2, Sparc, Spop, Spp1, Spp2, Srsf11, Srsf5, Stard7, Sult1c2a, Sumo3, Tagln, Taldo1, Tardbp, Tff3, Tgm2, Tgoln2, Tln1, Tmbim6, Tmem51, Tmlhe, Tns1, Tpcn1, Tpm4, Tpp1,
Tpt1, Trim28, Tsc22d1, Tubb4b, Tubb5, Txnip, Ubqln1, Uqcrc2, Uqcrh, Vdac2, Vdac3, Vps29, Wbp2, Wsb2, Xylb, Ybx1, Ywhah, Zfp36l1

Set: Sulfadimethoxine-1100 mg/kg in CMC-Rat-Kidney-1d
